# CPC013 VCAP 24H-BRD-K86761848-10.0

Organism: Homo sapiens
Source: Enrichr library LINCS L1000 Chem Pert
Set type: genes differentially expressed after treatment with a drug or compound
Resource: https://clue.io/

Up-regulated or higher (62):
C5, CDK10, CTF1, ASF1A, TAOK2, STXBP2, AKT1, SPTAN1, H4C4, ATP5PD, ADAM23, VIPAS39, ADH5, TOP2A, RRP8, ALDH6A1, AP3S2, AAGAB, RBM15B, ATP6V0C, CD40, COL8A2, HSD17B11, CREBBP, CYP2W1,
CCL25, MYLK, GTSE1, SEMA3B, STX1A, PDLIM1, GREM2, CUL3, DYNC2LI1, CDKN2D, IDH2, ASRGL1, MVB12B, MYDGF, EPN2, APBB2, PTPRJ, CPA4, PPARG, ADCY2, CBLL1, ECEL1, LAPTM4B, DNMT3L, CLPP,
BAX, BCR, ANP32A, MAIP1, GRID2, DNAH9, SGF29, SNCA, CYP2J2, NOL3, FOXO4, DYRK1B

Down-regulated or lower (43):
- CLCA2 (chloride channel accessory 2)
- CDC14B (cell division cycle 14B)
- BAHCC1 (BAH domain and coiled-coil containing 1)
- CABIN1 (calcineurin binding protein 1)
- AHCYL2 (adenosylhomocysteinase like 2)
- KCNF1 (potassium voltage-gated channel modifier subfamily F member 1)
- SEC22B (SEC22 homolog B, vesicle trafficking protein)
- AMD1 (adenosylmethionine decarboxylase 1)
- INPP5D (inositol polyphosphate-5-phosphatase D)
- ATXN1 (ataxin 1)
- LRP3 (LDL receptor related protein 3)
- MLN (motilin)
- TBX10 (T-box transcription factor 10)
- NR4A3 (nuclear receptor subfamily 4 group A member 3)
- CANX (calnexin)
- RAB3GAP2 (RAB3 GTPase activating non-catalytic protein subunit 2)
- PMS2P5 (PMS1 homolog 2, mismatch repair system component pseudogene 5)
- HMBS (hydroxymethylbilane synthase)
- TEDC2 (tubulin epsilon and delta complex 2)
- ADGRE3 (adhesion G protein-coupled receptor E3)
- GUCY1A2 (guanylate cyclase 1 soluble subunit alpha 2)
- DBI (diazepam binding inhibitor, acyl-CoA binding protein)
- APMAP (adipocyte plasma membrane associated protein)
- MYO1F (myosin IF)
- AKAP9 (A-kinase anchoring protein 9)
- ASXL2 (ASXL transcriptional regulator 2)
- BCL6 (BCL6 transcription repressor)
- CHMP6 (charged multivesicular body protein 6)
- B4GALT7 (beta-1,4-galactosyltransferase 7)
- H2AC4 (H2A clustered histone 4)
- CREBL2 (cAMP responsive element binding protein like 2)
- IREB2 (iron responsive element binding protein 2)
- CHMP3 (charged multivesicular body protein 3)
- ASGR2 (asialoglycoprotein receptor 2)
- GNAS (GNAS complex locus)
- CNOT4 (CCR4-NOT transcription complex subunit 4)
- NRG1 (neuregulin 1)
- PLEKHH3 (pleckstrin homology, MyTH4 and FERM domain containing H3)
- ADGRA2 (adhesion G protein-coupled receptor A2)
- ACAA2 (acetyl-CoA acyltransferase 2)
- HTR3A (5-hydroxytryptamine receptor 3A)
- ENPP1 (ectonucleotide pyrophosphatase/phosphodiesterase 1)
- CHRNA4 (cholinergic receptor nicotinic alpha 4 subunit)
